# NOD2

Organism: Homo sapiens
Source: Harmonizome dataset LINCS L1000 CMAP CRISPR Knockout Consensus Signatures
Set type: gene perturbation
Association: gene-gene associations by differential expression of gene A following perturbation of gene B
Measurement: gene expression by L1000 assay

nucleotide-binding oligomerization domain containing 2. This gene is a member of the Nod1/Apaf-1 family and encodes a protein with two caspase recruitment (CARD) domains and six leucine-rich repeats (LRRs). The protein is primarily expressed in the peripheral blood leukocytes. It plays a role in the immune response to intracellular bacterial lipopolysaccharides (LPS) by recognizing the muramyl dipeptide (MDP) derived from them and activating the NFKB protein. Mutations in this gene have been associated with Crohn disease and Blau syndrome. Alternatively spliced transcript variants encoding distinct isoforms have been found for this gene. [provided by RefSeq, Jun 2014] (NCBI Entrez Gene Database, 64127)

Increased expression (248):
SSBP2, PTGS2, DPYD, AKAP8, IFI44L, CSTA, SPRED2, MAL, LPAR6, RBM3, MGP, CSRP3, PLCB1, COG7, GPNMB, CHI3L1, RAD23B, CYP4B1, APOC1, SERINC5, EPS8, IGFBP5, TMX4, HGSNAT, NDNF,
S100A8, DNAJA3, TSPYL5, MAOA, CD38, TFPI, ANPEP, KAZN, MAGEA3, ZFP36L1, HPGD, SH3BGRL, GATM, FGF13, DEPTOR, PLBD1, ID4, ADIRF, CTSS, TRIB2, ST3GAL5, IFI44, RARRES1, FUCA1, CYP1B1,
MT1G, MANSC1, MX2, INAVA, BST2, KMO, EIF2AK3, APOBEC3G, CXCL9, GLOD4, CEACAM6, JCHAIN, ADGRL2, S100A9, MX1, ATP6V1D, FKBP1B, NPEPL1, IGLL1, FGG, PER2, ACP5, GPX3, MMP7, SFRP1,
CD52, CDC42EP3, GIMAP6, ALDH1A2, CTSH, CEP15, CHEK2, FLRT3, CD59, ENC1, LMO3, FCGR2B, MCUB, STAT1, NPM3, LAMC1, ABCG2, SAT1, TMEM106B, HS2ST1, APOC2, STAM, ZNF331, FAM171A1, SRPRA,
DMBT1, IFI6, NPL, IL13RA2, COCH, AKR1B10, EDN3, LAMP3, TNC, PLSCR1, FXYD2, DEFB1, CPM, METTL9, KAT2B, MAGT1, HERPUD1, LY75, PCDH9, CD46, LCK, CNR1, LYZ, RAB14, CPQ,
UAP1, MT1F, C7, PARM1, PPP1R3C, UCHL1, ALOX5, EFHC2, PLAAT4, FOXG1, GIMAP5, MS4A1, STK24, DGKA, CXCL12, SINHCAF, ZNF124, MZB1, BEX1, NCKAP1L, FEZ1, LITAF, TOX3, GYPC, PGAP3,
OSTM1, CYP4F3, IFI16, MAF, CP, PPP2R3C, UQCRC2, TADA2A, PRPF4, SERPINE2, KLRB1, ARHGAP15, PDIA3, ALCAM, NRN1, POU2AF1, CES1, AGA, RIOK3, SLC4A4, GNG7, LDLRAD4, PEX2, ATP2B1, AKAP12,
MRPL49, IDH2, WWOX, FKBP1A, SORL1, CCDC47, JARID2, FZD6, SCNN1A, CTBS, RGN, TGM2, CYP27A1, THUMPD1, ADAMTS1, FLI1, KYNU, EYA1, TNFAIP2, CXCL10, HERC6, LY96, HIRA, PHYH, S100P,
MYH11, POLE3, TSPAN31, SOAT1, LIMS1, ST3GAL6, GPRC5A, GLS, TNFRSF17, EDNRB, CD48, GNS, CD200, COPS7A, VCAM1, RRAGD, DPEP1, NUCKS1, PDE6D, ITGA4, IPO13, ACSL3, VNN2, PCP4, PECR,
TENT5C, BCAT1, SLC16A7, DAZAP2, MT1HL1, THSD7A, HOPX, GPC4, NEK7, IL2RG, SERP1, CHIT1, A2M, TLE4, TNS1, TDRD12, SERHL2, RCBTB2, MKNK2, PROM1, SLC35A2, NAP1L1, PTK2B

Decreased expression (248):
MAP7, ANXA3, DSP, RRAGA, WDR7, TFF1, RTN2, WASHC4, TNNT1, EEF1A2, COL10A1, TIMM22, TNNC1, KLF6, LRRC15, TFF3, ASPN, MFAP2, COMP, GAS1, LOXL1, MMP1, AMDHD2, PCOLCE, SFRP4,
HOXB6, MMP3, LOX, COL5A1, TTC39A, BMP4, ACTA1, AK1, SIRT3, CX3CR1, ARHGAP29, DYNC1H1, MYL2, RUNX1, MYOF, WLS, CKM, SERPINB5, DAB2, TGFB3, CLIC3, ETS2, PDLIM5, THBS4, IGF2BP3,
PDGFRL, OLFML2B, MARCKS, KRT17, COL16A1, TMEM14A, CHAC1, CGA, CHKB, CCN2, TPM2, GRP, COL5A2, DMTF1, TTN, MYL1, MATN2, SLC2A5, SHTN1, NNMT, CLTB, KLHL41, L1CAM, MSX1, TNNI1,
SLC75A1, HSPB8, CPS1, FAM50A, CEL, FZD2, ENO3, TNNI2, ANO1, MB, S100A10, LPCAT1, GAB2, AMOTL2, INHBA, FLNB, THBS1, IL32, ENPP1, TNNC2, ALDOA, AREG, CALD1, PGAM1, BGN,
SLC7A11, GSTM3, GPX1, BANK1, MPDZ, TWIST1, PKP2, CDH11, MYBPC1, MFAP4, ADIPOQ, CCNA2, KLK11, LGALS1, SPATA20, MBL2, RUVBL1, ACKR3, SHOX2, SLC39A6, CYP26B1, PXDN, ZYX, HSPA1A, LOXL2,
VNN1, MMP12, TPM3, GREB1, CILP, MAP3K5, TCN1, PLPP2, SON, ECI2, ANGPTL2, JAK1, AURKB, ANKRD11, AGT, MAPT, DST, CYTH4, ANTXR1, PWP2, NALF1, ADGRE1, SNAI2, LRRC31, CSTB,
LRRC17, PDE4DIP, SORBS3, SERPINH1, F2RL1, SERPINB6, KLK5, PILRB, ZCCHC24, HSPA6, KLF13, PRMT7, MYH7, GLO1, H2BC12, FHOD1, INHBB, CLIP2, RGS5, ADCY1, ALDH7A1, PTTG1IP, PLAU, MYO6, IGFBP1,
MYH10, GMDS, ELN, MYH2, SMPX, MVP, HAS2, DPYSL3, MGLL, PTPRE, SCGB2A2, PYCARD, MTA1, MMP10, RYR1, RASIP1, EDF1, BHLHE41, CSF1R, CLNS1A, ADRA2A, BIN1, MEIS1, MYOT, FXYD6,
GOLM1, LGALS4, SYNGR3, ZBTB20, MMP11, HELZ, RABAC1, CARD10, EPS8L2, MYL11, EGFL6, TMEM176B, COL5A3, CLCN4, TRIO, GPI, SIK1, MYL6B, EFNA1, NEFH, MYOZ2, SERPINA3, ZSCAN31, LAMB3, H2BC9,
ARHGEF10, TUBB3, FILIP1L, CAPN2, ZNF532, H1-2, SYNM, HRAS, PITX1, GLT8D2, VCL, MEX3D, KRT8, ANXA6, PLXNA1, LAMP5, FOXF2, PSMC5, TUBB2A, MYH9, CYP2J2, DTNA, SEPTIN4

Link: https://ncbi.nlm.nih.gov/gene/64127
